Set: PWWP2A
Organism: Homo sapiens
Source: Harmonizome dataset CM4AI KOLF21J CRISPRi Gene Perturbation Atlas
Set type: gene perturbation
Association: gene-gene perturbation associations by differential expression of gene A following perturbation of gene B
Measurement: gene expression by RNA-seq
PWWP domain containing 2A.  (NCBI Entrez Gene Database, 114825)

Increased expression (237):
PTGDR2, ALB, TXLNB, CEMP1, ASB15, GPR55, SPINK7, CAMP, PRSS41, OR1A1, CELA3A, CD5, SRL, SNX20, IRF8, IFIT2, KLHL33, OR5H2, CYP26C1, P2RY8, MS4A6E, NCBP2L, PLVAP, MBLAC1, OR2B6,
PTGER2, RPL3L, KCNE1, CRH, RLN3, GNG13, TMEM121, RFX6, B3GNT8, ACOT12, SFTPB, OTUD6A, CLEC19A, ADTRP, OSR2, SKOR2, PRL, OLFM4, SHCBP1L, CORO1A, SLC23A1, GFI1, SLC39A12, ITK, EPCIP,
MYH7, ELOVL3, SPRR2A, SMLR1, TMPRSS6, CSNK2A2IP, XKR3, GRAP, ARMCX5-GPRASP2, KHDC1L, GIPC3, VSIR, EXOC1L, DUSP13B, C1orf232, CIMAP1B, PPDPFL, ODAPH, CBY2, KASH5, AJM1, PLAAT2, HTR3C, CLEC6A, LSP1,
MIP, SLC45A2, TLR7, DMBX1, DNASE2B, SCRT2, OR2AT4, DAO, AMBN, GKN2, GLIPR1L2, OSTN, SYT15, MS4A5, LTF, WDR93, BEST3, FMR1NB, SAMD15, BLNK, C9, TNFRSF17, PTGS2, GNA15, STOX1,
CARNS1, POTEF, KCNJ15, CHAT, PRM1, AKNAD1, ASAH2, DUOXA1, MSLN, MAB21L3, TGM3, HOXD12, KRTCAP3, PPP1R14D, CAMK2B, POU3F3, LRRC43, HAMP, CABP7, EPYC, GABRB1, DES, EFCAB3, HSF4, GPR50,
TCF21, TOPAZ1, GPR12, ECM1, DBX2, KLHL1, SLC31A2, MRC1, HPGDS, CLEC7A, TMEM52B, AMIGO3, ADAM18, FGF5, MS4A4A, SPAG6, LRRN4, CYP7A1, OVCH1, CNGB1, CPLX3, CPLX4, BTG4, IL27, CFAP126,
CYTH4, GCSAML, NOBOX, GPRC5D, CTSW, PSG3, AMH, TAS2R41, IL17F, ZNF99, APOBEC3G, TNPO3, TMEM160, SCN1A, ULK1, NDUFB2, CDH23, R3HDM4, GNL3L, PRR14L, UGP2, CCDC80, OCRL, TBC1D16, SHBG,
CLCNKA, APOA1, CPPED1, CNOT6, PMM2, PRPF8, RMND1, TSLIG3C, SIRT5, TREML1, SGK3, FANCD2OS, STRIP2, NACC2, EDEM3, GPHRB, PDZD4, CSKMT, CNOT2, KAT6A, TOMM20L, OXSR1, PAX6, EIF4ENIF1, RETREG3,
DENND11, TBC1D10B, CDRT4, LY6G5B, HDHD5, KIF1C, NBPF8, MMP17, ARHGAP4, STAT5A, GYG1, DNASE1L1, DPYSL2, VAT1L, IQSEC3, ARRDC4, ZSWIM9, RALGAPA1, ADCK5, GAL, KCNN3, TMEM140, SYT6, MORN3, SOX2,
SLC39A13, ZNF684, EPAS1, BGN, FBXO41, SFXN1, PACRG, ZNF853, PACSIN3, TRPC4AP, GAL3ST3, SLC25A6

Decreased expression (130):
- PRB2 (proline rich protein BstNI subfamily 2)
- RNF112 (ring finger protein 112)
- SLC39A4 (solute carrier family 39 member 4)
- PCDHB16 (protocadherin beta 16)
- SFRP4 (secreted frizzled related protein 4)
- MYL5 (myosin light chain 5)
- FAM186A (family with sequence similarity 186 member A)
- NOXA1 (NADPH oxidase activator 1)
- CRY2 (cryptochrome circadian regulator 2)
- PLA2G3 (phospholipase A2 group III)
- C10orf90 (chromosome 10 open reading frame 90)
- CACNG2 (calcium voltage-gated channel auxiliary subunit gamma 2)
- MRLN (myoregulin)
- KIF19 (kinesin family member 19)
- CLIC5 (CLIC family member 5)
- PTGER3 (prostaglandin E receptor 3)
- LRRC10B (leucine rich repeat containing 10B)
- STAB1 (stabilin 1)
- CCDC87 (coiled-coil domain containing 87)
- SAMD5 (sterile alpha motif domain containing 5)
- DPPA3 (developmental pluripotency associated 3)
- CHRNB4 (cholinergic receptor nicotinic beta 4 subunit)
- PGM5 (phosphoglucomutase 5)
- LAMP5 (lysosome associated membrane protein 5)
- GALNT15 (polypeptide N-acetylgalactosaminyltransferase 15)
- PIK3R6 (phosphoinositide-3-kinase regulatory subunit 6)
- PARP15 (poly(ADP-ribose) polymerase family member 15)
- KRT17 (keratin 17)
- BRINP3 (BMP/retinoic acid inducible neural specific 3)
- ERVW-1 (endogenous retrovirus group W member 1, envelope)
- KLHL10 (kelch like family member 10)
- CSDC2 (cold shock domain containing C2)
- SLC46A2 (solute carrier family 46 member 2)
- VAV1 (vav guanine nucleotide exchange factor 1)
- TLE6 (TLE family member 6, subcortical maternal complex member)
- CYP2A13 (cytochrome P450 family 2 subfamily A member 13)
- MMD2 (monocyte to macrophage differentiation associated 2)
- ACTL8 (actin like 8)
- TMEM100 (transmembrane protein 100)
- PKD1L1 (polycystin 1 like 1, transient receptor potential channel interacting)
- ADAM2 (ADAM metallopeptidase domain 2)
- CD160 (CD160 molecule)
- ALOXE3 (arachidonate epidermal lipoxygenase 3)
- MARCHF9 (membrane associated ring-CH-type finger 9)
- PWWP2A (PWWP domain containing 2A)
- PTPN21 (protein tyrosine phosphatase non-receptor type 21)
- UBE2E3 (ubiquitin conjugating enzyme E2 E3)
- NLE1 (notchless homolog 1)
- TTLL9 (tubulin tyrosine ligase like 9)
- G0S2 (G0/G1 switch 2)
- ADAM23 (ADAM metallopeptidase domain 23)
- JPH2 (junctophilin 2)
- CFAP44 (cilia and flagella associated protein 44)
- SPRY4 (sprouty RTK signaling antagonist 4)
- FOSL1 (FOS like 1, AP-1 transcription factor subunit)
- PREX1 (phosphatidylinositol-3,4,5-trisphosphate dependent Rac exchange factor 1)
- ADCY7 (adenylate cyclase 7)
- TLL1 (tolloid like 1)
- ABHD2 (abhydrolase domain containing 2, acylglycerol lipase)
- ZFAND5 (zinc finger AN1-type containing 5)
- VTA1 (vesicle trafficking 1)
- RBM42 (RNA binding motif protein 42)
- FLT3LG (fms related receptor tyrosine kinase 3 ligand)
- EXTL3 (exostosin like glycosyltransferase 3)
- TSPAN31 (tetraspanin 31)
- RIMKLB (ribosomal modification protein rimK like family member B)
- MIS18BP1 (MIS18 binding protein 1)
- CLOCK (clock circadian regulator)
- PPP1R12C (protein phosphatase 1 regulatory subunit 12C)
- ZKSCAN7 (zinc finger with KRAB and SCAN domains 7)
- C12orf60 (chromosome 12 open reading frame 60)
- ZNF423 (zinc finger protein 423)
- TSFM (Ts translation elongation factor, mitochondrial)
- INO80E (INO80 complex subunit E)
- MAP3K4 (mitogen-activated protein kinase kinase kinase 4)
- NOVA2 (NOVA alternative splicing regulator 2)
- KANSL1 (KAT8 regulatory NSL complex subunit 1)
- DDIT4 (DNA damage inducible transcript 4)
- WNT3 (Wnt family member 3)
- ATP6V1G1 (ATPase H+ transporting V1 subunit G1)
- CHEK2 (checkpoint kinase 2)
- TBL1XR1 (TBL1X/Y related 1)
- FGF19 (fibroblast growth factor 19)
- BMP2 (bone morphogenetic protein 2)
- CAMK1G (calcium/calmodulin dependent protein kinase IG)
- TAPBPL (TAP binding protein like)
- FBLN7 (fibulin 7)
- ITIH4 (inter-alpha-trypsin inhibitor heavy chain 4)
- GMPS (guanosine monophosphate synthase)
- MBNL1 (muscleblind like splicing regulator 1)
- KIF7 (kinesin family member 7)
- FARP1 (FERM, ARH/RhoGEF and pleckstrin domain protein 1)
- NCEH1 (neutral cholesterol ester hydrolase 1)
- TMEM115 (transmembrane protein 115)
- USP24 (ubiquitin specific peptidase 24)
- RAB11B (RAB11B, member RAS oncogene family)
- GBX1 (gastrulation brain homeobox 1)
- COL8A1 (collagen type VIII alpha 1 chain)
- SMIM15 (small integral membrane protein 15)
- TFE3 (transcription factor binding to IGHM enhancer 3)
- TEX261 (testis expressed 261)
- SLC19A2 (solute carrier family 19 member 2)
- UCK2 (uridine-cytidine kinase 2)
- TCP11L2 (t-complex 11 like 2)
- HNRNPA3 (heterogeneous nuclear ribonucleoprotein A3)
- NDE1 (nudE neurodevelopment protein 1)
- PTMA (prothymosin alpha)
- INHBE (inhibin subunit beta E)
- LHX1 (LIM homeobox 1)
- IQSEC2 (IQ motif and Sec7 domain ArfGEF 2)
- HERC1 (HECT and RLD domain containing E3 ubiquitin protein ligase family member 1)
- CFAP90 (cilia and flagella associated protein 90)
- COL6A6 (collagen type VI alpha 6 chain)
- ERN2 (endoplasmic reticulum to nucleus signaling 2)
- PGBD4 (piggyBac transposable element derived 4)
- CBLN1 (cerebellin 1 precursor)
- KCNA3 (potassium voltage-gated channel subfamily A member 3)
- ACTG2 (actin gamma 2, smooth muscle)
- EDARADD (EDAR associated via death domain)
- ASCC3 (activating signal cointegrator 1 complex subunit 3)
- UBE2Q1 (ubiquitin conjugating enzyme E2 Q1)
- RNF38 (ring finger protein 38)
- NDFIP2 (Nedd4 family interacting protein 2)
- SH3GL2 (SH3 domain containing GRB2 like 2, endophilin A1)
- EIF3E (eukaryotic translation initiation factor 3 subunit E)
- UBE2N (ubiquitin conjugating enzyme E2 N)
- RNPEPL1 (arginyl aminopeptidase like 1)
- YTHDF3 (YTH N6-methyladenosine RNA binding protein F3)
- DIXDC1 (DIX domain containing 1)
- PSAT1 (phosphoserine aminotransferase 1)
